# CPC007 HA1E 6H-ncgc00183412-01-10.0

Organism: Homo sapiens
Source: Enrichr library LINCS L1000 Chem Pert
Set type: genes differentially expressed after treatment with a drug or compound
Resource: https://clue.io/

Up-regulated or higher (52):
ERAL1 POLR1HASP ABCA4 EPS8L2 ZNHIT1 ZYX RRN3 SHTN1 NUSAP1 ATXN10 ZSCAN12 ADH5 ATP6V1E1 GHR GUF1 GTF2H3 TIMCC ZRSR2 ATOSB ZNF93 GRN C19orf53 FAM135A ZP2 ZNF84
TLCD3A BIRC2 DCK ATP2B1 ZNRF4 FLJ42627 ZPBP EPB41L2 CERS4 FPGS TANK ANO10 MAP2K2 MTMR7 NKAPD1 GADD45B ATP6V0E1 CASP1 AASS TCP11L1 CYP2R1 LEPR NCR3 STIMATE ARHGAP35
ZNF839 KIR2DS5

Down-regulated or lower (36):
AOAH, AP1M2, AP3S2, ARHGAP25, ATP5MJ, ATP8B4, BAD, BIN1, CACNA1I, CBFA2T2, CRB1, DDX3X, DNAI2, ECPAS, EGFR, FASTKD5, FGA, GNA11, GTF2E2, GZMB, IQCH, ITGB5, KIAA0319L, LSR, MAPKAPK2,
MPP3, MTHFD2, NENF, NMT1, NPR2, NUS1P3, PPID, PTPN13, RECK, TP53BP1, ZFAND5
